CPC006 PC3 6H-tl hras26 brd-k01877528-10.0
Homo sapiens, Enrichr library LINCS L1000 Chem Pert

Set type: genes differentially expressed after treatment with a drug or compound
Resource: https://clue.io/

Up-regulated or higher (65):
C1QB, ARHGEF6, NOSIP, HEMK1, ATP2C1, IGHM, GCLC, DSP, PHKB, NOS3, CLCNKB, LAP3, ADH5, CLEC4A, FRMPD1, ACSF2, REEP4, ASIC2, PPP1R14B, EN1, CCR9, AGK, FN1, GULP1, RREB1,
DIAPH2-AS1, MCM3, BRD3OS, ARHGAP35, CD7, PKLR, COPZ2, NOTCH1, HOMER2, ARL6IP1, VAV3, CD93, FAM184A, TBXA2R, ELK4, PTK2B, ACAA2, KERA, C5, APOE, SERPINB13, SOX11, MELK, INF2, PRX,
RPA1, NALF2, NPEPL1, TNFAIP8, HSPH1, HLTF, FKBP1A, HLF, DYNC1LI2, GDI2, ADCY9, ZXDB, TGM2, DPYSL3, MNAT1

Down-regulated or lower (15):
- BTN3A1 (butyrophilin subfamily 3 member A1)
- CD84 (CD84 molecule)
- ID4 (inhibitor of DNA binding 4)
- C2CD2 (C2 calcium dependent domain containing 2)
- DDR1 (discoidin domain receptor tyrosine kinase 1)
- GFPT1 (glutamine--fructose-6-phosphate transaminase 1)
- KIAA0319L (KIAA0319 like)
- DAXX (death domain associated protein)
- PSME2 (proteasome activator subunit 2)
- ECPAS (Ecm29 proteasome adaptor and scaffold)
- SLC5A6 (solute carrier family 5 member 6)
- BECN1 (beclin 1)
- GRK3 (G protein-coupled receptor kinase 3)
- ANKRD2 (ankyrin repeat domain 2)
- ATP5PD (ATP synthase peripheral stalk subunit d)
